Organism: Homo sapiens
Source: Enrichr library Sciplex Drug Perturbation Signatures 2025
Set type: genes differentially expressed after treatment with a drug or compound
Resource: https://jaspar.elixir.no/

Up-regulated or higher (500):
ABCC4 ACER2 ACTR2 ACVR1 ADGRB3 AFF1 AFG1L AFG2A AGAP1 AHI1 AKAP11 AKAP8L AKR1A1 ALG13 AMFR AMOTL1 AMPD3 ANK3 ANKMY1 ANKRD11 ANKRD28 AP1G1 ARHGAP12 ARHGAP4 ARHGAP6
ARHGEF2 ARID1A ARID4B ARMC8 ARPC2 ARPP19 ASAP1 ASCC3 ASH1L ASPH ATF6 ATG10 ATG5 ATP11B ATP13A3 ATP5MF ATP5MK ATP6V0A1 AXIN1 BACH2 BCL2L1 BCL6 BIRC6 BMP2K BMPR1A
BRIP1 C1GALT1 CA8 CALN1 CALR CALU CAMKMT CANX CAPZA1 CAPZB CBFA2T2 CCDC138 CCDC47 CCDC62 CCDC88A CCSER2 CD46 CDC123 CDC42BPA CELF1 CENPV CFAP70 CHD1 CHD4 CHPT1
CHST11 CLEC16A CLYBL CMAS CMC1 CMC4 CNKSR3 CNST CNTNAP2 CNTRL COG5 COLGALT1 COP1 CORO1C COX5B COX8A CPPED1 CPSF4 CREB5 CREBRF CRPPA CSDE1 CSNK1G2 CSTPP1 CTBP2
CTSC CTSD CTTN CUL5 CUX1 CWC22 DCHS2 DCP2 DDX52 DENND1A DENR DEPDC1B DHRS3 DIAPH1 DLG5 DNAAF9 DNAJC1 DNAJC6 DNM2 DOCK11 DPP8 DYM DYNC1H1 DYRK1A EDEM1
EEF2 EI24 EIF2S3 ELP4 EPAS1 EPB41 EPB41L5 EPHB4 ERGIC2 ERP29 ESYT2 EZR FAM13A FAM184A FAM193B FBXL13 FBXO22 FGF13 FLNB FLNC FLYWCH1 FNBP4 FNDC3B FRYL FTH1
FTL FXYD5 FYB1 FYRD1 G3BP2 GAB2 GABRG3 GAK GANAB GAPVD1 GATAD1 GATAD2A GATAD2B GCN1 GDNF GFPT1 GIGYF2 GLMN GMDS GNB1 GPATCH2L GPC5 GPR107 GPR137 GPR75-ASB3
GRB10 GSE1 GSK3B GTPBP2 HERC1 HERPUD2 HEXA HIPK2 HMBOX1 HPCAL1 HSPA5 HUWE1 HYOU1 IGF2BP2 IGSF1 IKBKB IL6ST INPP4A INTS1 INTS6L INTS7 IPO11 IPO9 IQGAP2 IST1
ITCH ITFG1 ITGAV ITGB3BP ITSN2 JARID2 KATNIP KCNAB2 KDM5B KDM6A KIAA1328 KIF21A KIF2A KIFC3 KLHL13 KMT2C KMT2D KNTC1 KRT19 LAPTM5 LCLAT1 LCORL LDAH LIMK2 LMNA
LNPK LONP2 LRIF1 LRP12 LTBP1 MACROD2 MAML2 MAP3K20 MAP4K3 MAP7 MAPK8 MAPKAP1 MBNL2 MCM4 MDM4 MED12 MED13 MED15 MIA3 MICAL2 MICALL2 MICU2 MKNK2 MLLT10 MOB1B
MON2 MSH3 MTRF1L MUSK MYADM MYEOV MYH10 MYO18B MYO9B N4BP2L2 NCAM2 NCKAP1 NCOA2 NEBL NEDD4 NEDD4L NEK1 NEK7 NEU3 NF2 NIPBL NKTR NLRP1 NMT1 NPEPPS
NPHP4 NPL NPRL3 NR1H2 NR2C2 NSD1 NSD3 NSMCE2 NSUN2 NSUN6 NUP153 NUP54 NUP58 NVL OGFOD3 ORC3 OSBPL9 P4HA1 PARD3B PARG PAXBP1 PCDH9 PCDHB16 PCNX4 PCSK6
PCYOX1 PDHX PDIA6 PFKFB4 PGRMC2 PHF20 PHTF2 PHYKPL PIGL PIK3CB PIP4K2A PKN1 PKP4 PLEKHA2 PLXNA1 POLA1 PPARD PPIB PPIH PPIL2 PPP1R12B PRKACB PRKCSH PRP4K PSMA3
PSPC1 PTGER3 PTH2R PTK2 PTPN1 PTPRJ PUM1 PWWP2A RAB3GAP2 RAD18 RAD54L2 RAI14 RBM15 RBMX RCOR1 RGS20 RHAG RICTOR RNASEH1 RNF213 RNPS1 ROBO2 RPL19 RPL35A RPL37
RPL7L1 RPLP0 RPLP1 RPS12 RPS6KA3 RPS6KA5 RPS6KC1 RPSA RPTOR RTCB RTN4 RUNX1 RUVBL1 SAE1 SARS2 SASH1 SCAF11 SCAMP3 SCLT1 SCMH1 SEC31A SEC61A1 SERINC1 SERPINA2 SETD2
SFPQ SFTPA2 SH3GL1 SIK3 SIL1 SLC25A1 SLC25A13 SLC25A37 SLC30A7 SLC38A2 SLC5A3 SLC7A11 SLC7A6 SLC9D1 SLCO2B1 SMARCAD1 SMARCC1 SMG7 SMIM12 SMIM8 SND1 SNX4 SNX6 SOCS4 SORT1
SPG7 SRGAP2 SRPK1 STAU2 STK24 STMN1 STRBP STX3 STXBP4 SUPT5H SWI5 SYNGAP1 SYNJ2 TAOK1 TAPBP TASP1 TBC1D32 TBC1D5 TEC TGFB1 TIMM17B TLK1 TMBIM6 TMED9 TMEM120B
TMEM164 TMEM165 TMEM245 TMEM50A TMOD1 TNIK TOP2B TOR1AIP1 TP53BP2 TP63 TRA2A TRAM1 TRIM27 TRIM44 TRIR TRPM7 TRPS1 TXK TYW1B UBE2D3 UBE2E3 UBE3C UBE4A UBR2 UBR3
UBR4 UBR5 UBTF UBXN2A UBXN7 UEVLD UGCG UIMC1 UPF2 UQCC1 USP15 USP22 USP24 USP34 USP42 USP47 USP49 USP54 USP8 VPS37C VPS8 VTI1A WAC WASF2 WDR45
WDR59 WDR70 WIPF3 XPOT XPR1 XRCC2 XRN1 YAF2 YARS1 YDJC YES1 ZC3H18 ZCCHC7 ZMIZ1 ZMYM4 ZNF124 ZNF292 ZNF316 ZNF431 ZNF440 ZNF586 ZNF652 ZNRF1 ZUP1 ZZZ3

Down-regulated or lower (500):
AAK1 ABCA3 ABCB7 ABHD2 ABI1 ABL1 ACBD6 ADAMTS14 ADAMTSL4 ADD3 ADGRV1 ADNP AGL AGO1 AGO2 AHCTF1 AHCYL1 AHCYL2 AK1 ALDH18A1 ALDH1A2 ANK1 ANP32A ANP32B ANTXR2
AP2A1 AP3D1 API5 APOC1 APTX ARFGEF2 ARID1B ARID2 ARID3A ARIH2 ARL15 ARL8B ARTN ASCC2 ASPM ATAD3A ATAD5 ATP2A2 ATP2B1 ATP5MC2 ATRX ATXN7L1 AUH AVL9 BAZ2B
BCAS3 BCL7A BCR BLM BMPR2 BPNT2 BRAF BRCA1 BRCA2 BSG BTBD1 BTBD9 BTF3L4 BUD23 CAPN2 CAPZA2 CARD11 CASS4 CBR4 CCAR1 CCDC57 CCDC91 CCNL2 CCT3 CCT4
CDC16 CDC27 CDC37 CDC42SE2 CDCA2 CDCP1 CDK17 CDK19 CDK6 CENPF CENPN CENPP CEP85 CERS6 CFAP36 CFDP1 CHD9 CLASRP CLIC1 CLIP1 CLIP2 CLSPN CLTC CMBL CMIP
CMSS1 CNOT10 CNOT4 COCH COMT COTL1 CPED1 CPSF2 CRADD CREB1 CREB3L2 CRKL CSE1L CSNK2A2 CTCF CTDSPL2 CUL1 CYB561 CYB5B DCAF10 DCAKD DCTN5 DDI2 DDX50 DDX56
DDX6 DHX15 DKC1 DNAJC3 DNMT1 DOCK9 DPY19L3 ECPAS ECT2 EIF3I EIF3J EIF3M EIF4B EIF4G2 EIF4G3 EIF5B EML2 ENO1 EPHB6 EPM2AIP1 ERCC1 ESRRA ETV6 EVL EYA3
EZH2 FAM135A FAM171A1 FAM222B FANCC FANCD2 FAR1 FARS2 FASTKD1 FBXL2 FBXL4 FBXO17 FBXO28 FDFT1 FDPS FHIT FLOT1 FOXK2 FRMD8 FXR1 G3BP1 GABPB1 GABRE GALNT15 GALNT2
GAPDH GART GDA GFOD1 GLYAT GLYR1 GMPS GNA12 GNAQ GNAS GNPDA1 GOLGA2 GOLGA4 GSPT1 GSTCD GTF2I H2AZ2 HARS1 HBE1 HBG1 HBG2 HBS1L HBZ HCFC1 HDAC2
HDLBP HEATR1 HIP1 HIRA HMGCS1 HMMR HNRNPA3 HNRNPC HNRNPU HOMER1 HOOK2 HSP90AA1 HSPA9 HSPB1 ILRUN IMMP1L IMMP2L INO80 INTS2 IP6K1 IREB2 JAK2 JUP KANSL1 KATNBL1
KDELR1 KHDC1 KHSRP KIAA0319L KIF14 KIF20B KLF1 KLHDC10 KPNA4 KTN1 LARP1 LDLR LIMD1 LIMS1 LIN9 LONRF2 LPGAT1 LYN LYRM7 MACC1 MAN1A2 MAN2A1 MAP4K4 MARK2 MARK3
MAX MBD5 MBNL1 MCM7 MCM8 MCU MDK MED13L MEF2A MEF2C MEGF8 METTL15 METTL8 MFGE8 MMS19 MMS22L MOB3B MRPS25 MRTFA MTDH MYL12A MYO16 MZT2B NAA15 NAP1L1
NAV1 NDFIP1 NDUFAF2 NELFA NF1 NLK NLN NMU NOL11 NPAT NPLOC4 NPM1 NR6A1 NRDC NRIP1 NSA2 NUFIP2 NUP155 NUP210 NUSAP1 PA2G4 PABPC1 PACS1 PAICS PBK
PDE8A PDS5B PEX14 PHACTR2 PI4KA PICALM PIGU PLD3 PLEKHA5 PLEKHB2 POLR1B POLR3G POM121C POMP POTEF POU2F1 PPARGC1B PPP1R9B PPP2R5E PRKAR2B PRKD3 PRKDC PRMT2 PRPF40A PRR11
PRR16 PRRC2A PRRC2C PSMB1 PSMC5 PSMD4 PTBP3 PTGES2 PTPN7 PTPRC PTTG1IP PUS7 QKI QSER1 R3HDM2 RAB27A RAB8B RALGAPA1 RANBP9 RAP1B RAPGEF1 RB1CC1 RBBP4 RBBP6 RBBP8
RBM25 RBM4 RCL1 RDH11 RERE RESF1 REV3L RHEB RNF217 RNF24 ROCK1 RORA RPF2 RPL37A RPN2 RPRD2 RPS2 RPS25 RPS27 RPS6KB1 RRM1 RRP1B RSRC1 SAFB2 SAMSN1
SAR1A SCAF4 SCAI SCARB1 SCFD2 SCN9A SEC14L1 SEH1L SEMA4B SENP5 SET SF3A3 SGMS1 SH2B3 SHPRH SIN3A SIPA1L1 SLC11A2 SLC19A1 SLC20A1 SLC20A2 SLC25A21 SLC2A1 SLC38A9 SLC39A11
SLC6A6 SLC9A7 SMAD3 SMARCA4 SMC4 SMURF1 SMYD3 SOS1 SOX5 SQLE SREBF2 SREK1 SRMS SRPK2 SRRM2 SRSF4 ST8SIA6 STAT5A STIM1 STIP1 STK38 STK4 STXBP5 SUCLG2 SUCO
SUZ12 SYAP1 SYNRG TAF1 TAF1D TANC2 TASOR2 TBC1D22A TCF7L2 TENT4B TGOLN2 THRAP3 TIAM2 TLN1 TMC6 TMED10 TMEM267 TNPO1 TNPO2 TNRC18 TOMM40 TP53BP1 TPGS2 TPP2 TPX2
TRAPPC8 TRIM5 TRRAP TSLIG1 TSPAN5 TTC17 TTC28 TULP4 UBA6 UBAC1 UBE2K UBE3A UBE4B UBR1 UBXN4 UCK2 UGGT1 UPF3A USP32 USP48 VARS1 VDAC2 VKORC1L1 VPS29 VWDE
WDHD1 WDR26 WDR33 WDR76 WWC2 WWOX XRCC5 YWHAG YWHAZ ZBTB11 ZC3H7A ZDHHC3 ZFPM2 ZFR ZMYND8 ZNF146 ZNF212 ZNF280B ZNF318 ZNF326 ZNF407 ZNF765 ZNF83 ZRANB2 ZYG11A

Set: K562 VELIPARIB 100NM 24H
